# VRK1

Organism: Homo sapiens
Source: CM4AI KOLF21J CRISPRi Gene Perturbation Atlas, Harmonizome

Up-regulated genes (195):
CLEC6A, APOH, TEX38, CLCA4, BMP5, EEF1A2, C8orf90, TMEM266, RS1, CYSLTR1, C1QTNF9, SCN3B, MYF6, CYB561D1, ERFE, PRODH2, PODN, OPTC, ALOX15B, POTEE, NUCKS1, SPATS1, C9, IER5L, FAM219B,
EPOP, DCLRE1B, HHIPL2, PDZD9, SMCO1, LSMEM2, AMPD1, OASL, CKM, TBX15, CYP4F12, PENK, CHRDL2, ADGRG4, ANKRD13B, PCDHGB2, BHMT2, DNAJB13, OR10AG1, CYP26C1, VSX2, SP7, SIRPD, FAS, ACTN2,
MED12L, SCG2, GATD3, TMED6, DSG4, NTRK1, ERN2, CEACAM8, PEBP4, GTF2A1L, PNKP, FMOD, C22orf42, GYS2, RHD, RASL10A, ALB, TBX20, CELA3B, ZNF331, ZNF831, ZNF366, ONECUT3, ERFL, GAGE10,
VPREB3, TLDC2, TOGARAM1, STOML1, SERPINA11, MFNG, H1-6, ABCD2, RPUSD2, PCDHA8, ZNF439, SSMEM1, IL5RA, ARHGAP11A, PTTG1, TDRD9, KCNA5, SIGLEC16, ASB15, RNF183, GP1BA, LRRC37A, APOA2, NLRP4, HTR3E,
TMC7, AGT, HECW2, CLEC4G, SUPT20HL1, ANKDD1A, GMFG, TH, NKX6-2, FNDC8, LPO, DLX4, CFAP52, KLHL1, MRPL48, NMBR, CNTF, MS4A14, EVPLL, TRPV1, FAM153A, SLC10A5, SLAMF6, SCARA5, KHDC1L,
C20orf144, ITIH6, C8G, TUBB8, LEP, CD164L2, HLA-DQA1, WDR47, ANKRD30A, LYVE1, INHBB, CDK15, CHRNA1, BMP7, MAGEA2, ST6GALNAC1, LETM2, HMGB4, GBP4, NPC1L1, GGTA1, MARVELD3, H4C14, GCFC2, SPIRE2,
ERMN, FGF22, MR1, KCNU1, ZMYND15, SLC6A18, MSX1, DCST1, CACNA1F, CYP2C8, RAB7B, DHRS9, ATXN2L, KCNE4, BSG, PRR20G, TBX4, RBMS2, ABHD15, PADI3, CBLN3, PRSS57, CYP3A43, MYH13, MYH3,
TAPT1, BLK, RALGAPA1, FABP1, PPP1R3E, KCNK9, EDDM3A, PCDHGA2, GJB3, GPRASP1, NUTM2F, NLRC4, GZMA, CXCR6, SPAG9, TAS2R40, SLC6A13, BTBD16, BTK, RGS20
